Gene set: GSE226249 0 V 4 PIRFENIDONE HUMAN
Species: Homo sapiens
Database: Enrichr library RummaGEO DrugPerturbations 2025
Study: GSE226249
Set type: genes differentially expressed after treatment with a drug or compound
Resource: https://rummageo.com/

Up-regulated or higher (1409):
PPP2R2A, CENPT, OIP5, TMED2, PRDX1, TROAP, HIGD1A, LIN9, WDR43, FARSB, CKS1B, UBE2C, HSP90AB1, CENPP, DCBLD1, KPNB1, FZD6, CDCA4, RPRD1A, GALE, USP7, DNAJC9, TXNDC17, S100A11, THOP1,
FAM120A, ENPP4, CREB3L4, KPNA3, SOX11, SRSF9, CMC2, CAPRIN2, CDCA3, MTMR12, CMPK1, RCC1, GINS3, RNASEH2A, ASAH2B, SGO1, MFN2, BBS7, TIMELESS, PAICS, DPP9, RAB5IF, ATXN10, CDC6, UHRF1,
CCND1, RFC4, CEP41, EZR, SLC25A21, XPO1, SSR3, BOP1, SAMD4A, PRMT3, SELENOT, YWHAZ, RABGGTB, DCAF13, IMMT, HNRNPA3, TRAIP, DKK1, AXL, KHSRP, KIF24, MTDH, XPO5, TRAPPC4, PRC1,
INCENP, RUMY2, GOLM1, TFDP1, PLOD2, PTP4A2, PCMT1, ULBP2, KIAA2013, RFC3, GOLT1A, CALU, AP2M1, GDI1, KIFC1, NTMT1, FAM177A1, SKA3, CDH6, MBNL1, VDAC1, CEMIP2, TOPBP1, R3HDM1, DKC1,
PPP1CC, ARPC5, SLC16A2, POLR2D, DHDDS, TIMM23, ARPC5L, PPT1, EMB, MAPRE1, DTYMK, NEK7, TMEM106C, OGDH, TMEM209, RTCA, UTY, ASCC2, CANT1, SLC25A4, DSN1, IQGAP3, NAA25, FABP5, CAPRIN1,
SLC7A1, RBMX, PNO1, PCNA, EIF4G1, E2F1, BACE1, REEP4, MYBL1, SSX2IP, HSPA8, SCLT1, ATP1B1, MMGT1, BUB1B, TUBA1B, RRP7A, ATP2A2, AMIGO2, STIL, POLA2, ARHGAP11A, NUP153, BAG3, TEX30,
CALM1, RRP15, RECQL, ENDOD1, EIF4A3, AUTS2, MTHFD1, RBBP8, ECT2, MICA, HASPIN, GFM2, LIMA1, NUP35, MAP1B, CCDC15, PABIR2, ZNF714, FAR1, RPL35, ANGPTL4, GRWD1, ARHGAP29, SKA2, MBTPS2,
WWC2, CDCA7L, DNMBP, FANCI, LRP8, SMURF2, FKBP14, HAT1, NCAPH, USP13, CDT1, WDFY2, UHMK1, ALG8, SLIRP, VOPP1, UAP1, RB1, IQGAP1, GALNT6, TMPO, EIF5, RRP1B, MCM8, CANX,
CHAF1A, APOBEC3B, PSMC4, PSMD3, HNRNPR, ERI2, TOP2A, NDFIP2, CKAP4, TMEM200A, CKS2, NOP9, MRE11, MYBL2, LSM4, ITGB5, CCDC93, HMGN2, FANCG, PTGES3, TEAD1, RPE, KIF20A, CDC27, FAM111B,
TARDBP, CDK1, PPP1R14B, GLS2, AAK1, MCMBP, CYB5B, SUV39H2, KIF18A, IKBIP, ABCF1, ANP32B, HABP4, RHNO1, SMTN, MLLT11, EME1, PGM2, GEN1, ADIPOR1, NUP88, TYMS, CNTROB, PIP4K2A, BTN2A1,
DEPDC1B, B3GNT2, NTNG2, MAD2L1, CENPU, UFD1, FIGNL1, CCDC18, FOXM1, PLOD3, GCNT1, PRKAR2A, GREM2, ASF1B, LDLR, CDC20, TRIM58, BORA, CDCA2, RTEL1, KATNAL1, PIGU, SDHB, TRMT6, HSPA4,
USP1, GPR137C, TGFB1, POC1A, SLC6A17, HNRNPL, DONSON, GNPNAT1, BRD9, ATL3, MSN, MORF4L2, RNGTT, PSMA1, PTPN1, CHAC2, POLR1G, RAB8A, SLC25A15, NAV3, CDKN2C, NASP, ARHGEF26, DLGAP5, TUBG1,
PTPDC1, PGK1, TUBGCP3, RPN1, PGAM4, DTL, PXDN, FLNB, RFC5, ITGA6, BICD2, KIF11, HSPD1, RGMB, ETF1, HPRT1, MAD1L1, TUBB3, PDZD2, FXR2, CNOT9, APOLD1, POLE3, WDR41, PRPF4,
SMC4, YBX1, BLM, MPDU1, PRDX3, WBP11, ERCC6L, FKBP5, WDR62, EIF2S1, SRXN1, DDX39A, SELENOS, BRCA1, NSD2, PIMREG, ENOPH1, KNTC1, OSBPL6, ACTR2, LRIF1, FAM20B, TSPAN13, ATAD5, COX8A,
NIPA1, IPO9, MARS2, SPHK1, MCFD2, MICAL2, NDC1, CDCA5, LIN54, DIAPH3, NRP1, HMGA1, CDK2, ID1, NUF2, NPLOC4, EXO1, SERPINA2, TIMM50, CTNNAL1, TPI1, WNK4, RTCB, POTEF, H1-0,
NRAS, FUBP3, HAUS2, HNRNPAB, AGO2, MRPL18, TDP1, ANXA5, PSMC3IP, VRK1, RAP1B, TCP1, DNMT1, PAFAH1B2, GAPDH, ANKLE2, XPO4, MTCH2, PI4K2B, UTP20, RRM1, FKBP4, HYOU1, HLTF, CCDC88A,
GXYLT1, POLR1A, NPR2, EIF4A1, LRIG1, COPS3, CCN2, C4orf46, BUB1, SETD3, RNF26, RCAN3, CSTF2, NCS1, CDCA8, ATP13A3, PA2G4, EIF3I, UBR3, BARD1, TGOLN2, ASCC3, RCAN1, TUBB, SEMA3C,
PTPN14, SRSF1, SEMA7A, STARD7, QSER1, STAMBPL1, ELOF1, BRCA2, SIPA1L3, OGFOD1, TMEM245, DLAT, ABL2, AGPAT5, RCOR1, KNL1, MDC1, NUDC, TPX2, NCAPD3, HAUS6, KCMF1, POLD2, KHDRBS1, GLRX3,
NRIP3, CBFB, SLC25A30, CCND3, SLC71A2, ERI1, GFPT1, ESCO2, EIF2B3, JPT2, SKA1, ADAM12, NME1, ATP11C, COASY, ASPH, CCT7, ZGRF1, PSMC3, ZPR1, ERLIN2, TAC4, CLPTM1L, CKAP5, TAF15,
DUSP14, SMIM3, DNAJC1, GRK6, FUBP1, MTAP, LAP3, SERBP1, POLD3, MT1E, GSTCD, LDHA, SLC35E1, FANCM, AZIN1, RFC2, BIRC2, PBK, MAGT1, ACADVL, PIP5K1A, RBL1, FBXO5, GATA2, C5orf34,
MSTO1, CRLF1, CAP1, TFRC, SRMS, EMC7, MIGA1, PPP1R12A, PDCD11, RANBP1, GPD2, FKBP1A, EVA1A, PPIB, PHB1, BDP1, PFKP, NUP155, MYO5A, C3orf52, RHOC, SSRP1, SLC25A17, CCT3, BUB3,
SAP130, GAS2L3, TLN2, CSMD2, CDC37, PSMA3, UBE2K, SPRY2, ODF2, LAMA2, NOL11, C18orf54, ADAMTSL1, RACGAP1, HAUS5, VIM, TRA2B, MTBP, JPT1, TIMM17A, FANCA, SLC25A5, CCDC77, KIF1B, PRMT5,
WDR4, WWC1, MCM6, EXOSC8, EMC1, DCAF7, TTLL12, ATP5MC1, EIF5A2, CHAF1B, HS3ST3A1, PRPF38B, PDLIM5, ATL2, TSFM, CLPB, P3H2, LSG1, EXOSC10, CHTF18, UBE2N, ELOVL1, CENPB, MLXIPL, ITGB1,
TCERG1, SPRYD3, PARP1, THSD1, MANF, SLC25A24, KIF23, MPC2, SCOC, MRPL3, NEK2, RAD21, EIF4H, CLN6, MRPL24, ADSL, POLR1E, SNRPC, KIF22, LRRC59, TENT4A, CENPH, PKIA, TMTC3, CYB5R1,
GALNT10, CCNB1, ACTN4, MAP7D3, CBX5, KIF21A, GPN3, GIPC1, DCBLD2, DRAP1, CCDC144A, NUP62, DNA2, MMP16, VANGL1, BRIP1, CLIC4, POFUT1, FGFRL1, MYO19, SEC23B, NUP85, UGGT1, HSP90B1, ARF6,
POLA1, CLTB, DDX11, GPAT2, AGPS, ADPGK, CCT2, STK39, NUP58, TTL, TRIM28, PSMB2, UXS1, DBF4, POLR3K, ABHD2, EMC9, APBB1IP, IMP4, MBOAT7, HEATR3, VCAN, PPP6R1, IPO5, PAQR3,
SRSF3, CEP152, CHSY3, PPY, CENPI, RPL39L, OGA, PEG10, WRAP53, AATF, USB1, SH3RF1, NMT2, MCM4, NCAPD2, MRPL12, TACC1, DDAH1, ADIRF, MARCHF3, VARS1, TBC1D31, ID2, SPDL1, NAP1L4,
HBEGF, CCDC34, CALM2, B4GALT1, THRAP3, USP32, CENPA, PRKCA, NUP93, HSPA12A, DNM1L, NANS, CKAP2, TMPRSS4, TTK, EIF4E, CDKN3, MCM5, PDSS1, JADE1, RTTN, NOP14, EIF1AX, SLC16A1, CHAMP1,
ILF2, ID3, RAD54B, IDH3A, NSF, TBC1D1, BRIX1, FLNC, NLGN4Y, SUV39H1, ZBTB18, GAPVD1, ENAH, TSC22D2, SF3A1, ICMT, OTUD6B, CEP97, KPNA1, RAD51, AP2S1, TUBA1C, ILF3, ZNF367, TGFBI,
FBXO45, PSMD2, FICD, UTP4, SNAPC1, CUL2, TOMM70, KDM5D, ESPL1, NUSAP1, ABLIM1, SFPQ, E2F7, RAI1, NFS1, PACSIN2, SEC11C, UCHL3, PLCB4, SLBP, CD44, ARL6IP1, VBP1, PLEKHB2, CDC25C,
CEP104, SUPT16H, ELAVL1, LBR, PCOLCE2, ANP32E, PLAA, DNAJB1, ELOC, PNN, HSP90AA1, SNAPC3, DIAPH1, YRDC, CALM3, MIS18A, DYNLL1, SCML1, GYS1, ENO2, ELOA, PPM1G, CENPQ, POLR1B, CCSAP,
PTPN11, SFXN1, ATP1B3, RNF19A, H2AZ1, SRPRB, ZNF100, UBE3C, RPL7L1, PROC, RTKN2, B4GALT4, HYLS1, GTPBP4, ANXA2, SNRPD2, LARP4B, AK1, PFDN1, MYCBP, EXOSC2, DDX56, SUSD5, MICALL1, RFLNB,
CDC25B, BZW1, MELK, CACYBP, ZFY, ATP6V1D, TICRR, TMED5, HMGA2, ABHD12, BNC1, SERTAD1, PITHD1, GGH, SCFD2, H3-3B, ADAMTS6, BMAL2, LMNB2, MACIR, KLC3, AK2, TIMM10, CRLF3, RCN3,
OXSR1, FARSA, CDYL2, CALR, PSMC5, PSMG1, PSME3, HARS1, PLAUR, TP53RK, NECAP1, TUBB2A, GJD3, TOMM40, DROSHA, CRK, EXOC5, SF1, YWHAE, C1QBP, CCM2, GUF1, RRM2, TPM1, RAB3B,
NOC2L, APCDD1L, RAI14, ARPC1A, SPRTN, RHOA, CAPZA1, MMP3, LRP12, HMGB3, RARS1, NPTN, GMNN, PIF1, XRCC6, PWP2, UBE2S, EXOSC9, CCT5, CYCS, SRSF7, CCNE2, TRMU, ARHGDIA, SGO2,
NAA20, SRFBP1, MARCHF4, VPS53, USP14, IGFBP3, ARMC1, FAM216A, CENPN, UBA2, NT5E, HAUS8, ARPC4-TTLL3, RNF4, CLSPN, FAM3C, SLC29A1, ANLN, MCM7, MPV17L2, LARS2, CCDC86, TRNP1, PRR11, NUP98,
SACK1D, UBR1, KPNA2, CCT6A, NIP7, ENO1, OCRL, KIF18B, PRPS1L1, EEF1E1, NUP50, UBR7, ZNF207, IPO4, ITGA5, TMEM132B, AURKB, KIFBP, MAPK1, KIRREL3, TUBB6, TOR4A, GPR180, TTC13, REST,
GSPT1, MRTO4, TNFRSF12A, MACROH2A1, PARPBP, ASPM, NEDD1, KCTD5, SZRD1, FOSL1, CFL2, CHST3, TOMM34, EHD4, KIF5B, NCEH1, PCDHB11, HAS2, STT3B, CREB3L2, PDIA6, HNRNPH3, PABPC4, C1GALT1, STIP1,
SERPINB8, AKIRIN1, XRCC5, HSPA5, POLR3A, TSLIG3A, WDR76, MAP2K1, MYEF2, PSMD9, GINS2, DYRK3, PDHA1, DOP1B, POLE, SEH1L, SENP3, AFG3L2, MANBAL, RBM14-RBM4, RPP30, NOTCH2, WAPL, SPC25, WDR5,
ATAD2, UBE2M, NCLN, RMDN3, FOXRED2, SELENOI, ARK2N, TBX18, SNRPA1, HMGB2, VKORC1L1, PFN1, CTPS1, ATP6V0B, MRPL37, RHOB, DSCC1, MRM2, SACK1G, PFAS, DYNLL2, MTCL2, GPAM, ARHGAP19, FANCD2,
CLTC, CS, NEURL1B, HJURP, CIP2A, TTC4, NPC1, ARF4, HNRNPM, CPAP, SRPRA, RDX, BCL2L12, GRPEL1, LNPK, POLK, ATRIP, NEU3, AUP1, EPG5, APAF1, PKN2, ENTPD6, NOC3L, CENPE,
TRIM59, POM121C, ARHGEF12, NOLC1, MFSD1, VCP, NLN, LMAN1, TCF19, SPCS3, KNSTRN, SIGMAR1, PPIF, FIRRM, CLASP2, MAPK1IP1L, MCM3, NOMO1, MAP2K3, NEMP1, KCNQ5, DDX47, SPRY4, STPG1, TOMM6,
CHD1, ESYT1, CCDC152, KLC1, MYL12A, RPS19BP1, ACTG1, PDE12, RC3H2, SLTM, GEMIN5, FOXD1, TRIP13, ITGA4, XRCC2, RAPH1, TMEM131, NUDCD1, MASTL, KLF10, NTSR1, PCLAF, AUNIP, WDR7, TTF2,
RAD54L, POM121, PDIA4, AHSA1, TOR1A, SYNGAP1, PGAM5, VPS72, SH3BP5L, CENPO, WNK1, USP9Y, PTTG1, WDR47, ACOT7, TMED7, ARPC2, TOR1AIP2, NUP107, ZC3H18, ANXA7, LYAR, LMO7, MSH2, FUCA2,
PKM, DESI2, NKX3-1, UCHL5, RRP36, STMN1, PSMA6, NCBP1, FZR1, RPN2, PTP4A1, HNRNPK, CEP85, MYDGF, G2E3, SGTB, MZT1, DUSP12, SLC16A3, NOP58, PITRM1, PLK4, HNRNPA1, CENPL, NOP56,
WNT5B, GMFB, CERS6, TPM3, DARS2, PRELID1, G3BP1, KIF14, BIRC5, CPT1A, PLIN4, PLA2G15, FAF1, DHX9, TANGO6, ANKRD54, ATF6, DOCK7, RRS1, HACD2, CENPM, CCT8, NEIL3, AHCTF1, HSPE1,
CCT4, NDC80, MFSD12, MMS22L, ACTR3, ERLIN1, KIF4A, UBE2T, BPNT2, WDR77, ALCAM, EIF3B, SRRT, GRAMD2B, SERTAD2, TSR1, STARD3NL, DCLRE1B, GTSE1, SLC20A1, BCAR3, DNAJC5, CENPW, CDC7, SNRPF,
MDH2, SDE2, CBX1, CCNF, HSPA9, GINS1, ADISSP, EEF2KMT, POP5, MT2A, SSR2, TMEM87B, SAE1, NAT10, PCSK7, DOCK2, EIF1AD, CBL, SBNO1, ALYREF, EIF3C, CHD1L, ANXA1, NIN, SPRYD7,
IPO11, SMAP2, PRPS2, DHX15, SUCO, SSR1, CORO1C, HSPH1, GLIPR1, PLCB1, AURKA, NUP205, SNRNP25, DDX23, SRSF2, GRB2, ZMPSTE24, DOCK5, PPP2CB, BTG3, CCNB2, KIAA1549L, TENT5A, CENPK, PTPRJ,
CDKN2D, FANCB, HSPA13, MTPN, LRR1, UBAP2, HELLS, FXYD5, ATP2B4, LRRC8C, CENPF, LPCAT1, SNU13, PLK1, ETV5, ANAPC1, AGFG1, CEP55, SUZ12, CAMK1, CHLSN, SLC25A13, CHEK1, GPD1L, DDX3Y,
MRI1, PHAX, TK1, KIAA0586, RAB33B, VMA21, RMI1, FGF5, CDC25A, CKAP2L, GLOD4, CHI3L1, PSRC1, FGF13, EIF3J, DCK, SMARCA4, HMGB1, MRPS7, FAM111A, MKI67, PPP6R3, GCLC, TACC3, DDX46,
PHLPP2, SHCBP1, TRAP1, NUDT15, ARF1, CEP128, DEK, RUVBL2, ZWILCH, ORC6, DEPDC1, DHX16, NAA15, RPS26, PICALM, PPP2CA, PRRC2A, TNFRSF10D, TMX2, SURF4, RAN, WSB2, PDIA3, MTMR6, KIF20B,
PPIA, CDK12, YWHAG, MLEC, TAF13, RPS4Y1, EBNA1BP2, SLC4A8, ENC1, DHFR, XYLT1, ZWINT, PSMD14, GOLIM4, H2AX, HNRNPH1, ANKRD52, PSMD11, TPMT, SAPCD2, ENTPD5, CMSS1, ABCE1, LRRFIP1, CCDC138,
SPC24, NUP43, ATP5MC3, MGME1, IPO7, PYDC1, BMS1, TMSB10, THOC3, FAF2, RFWD3, BCLAF1, LRBA, PSMD8, POLE2, NCAPG2, CLIC1, FEN1, PUM3, CSRNP2, HNRNPA2B1, RAP1GDS1, PLP2, SNRPB, IL13RA2,
MOB1B, PPP2R1B, CEP43, SYNCRIP, ARCN1, UACA, PKMYT1, CSE1L, NUP188, UBQLN1, DBF4B, PSME4, MTFR2, TNPO3, EML4, KIF2C, PRADC1, CDCA7, NCAPG, IDS, AURKAIP1, TUBB4B, SMC1A, COA4, TELO2,
CAV2, GINS4, FAM219A, HMMR, WDHD1, NIPAL3, EZH2, ANAPC7, KIF15, RPA3, COTL1, FUS, POLR3G, GPAT4, DDIAS, SPAG5, BRI3BP, PSMA7, CCNA2, NSUN2, COX20, SRP54, POLGARF, LMNB1, CEP78,
EIF4G3, YWHAH, GNPDA1, PSMD1, MCM10, KPNA4, RAD51AP1, EIF5AL1, ATP5F1B

Down-regulated or lower (1417):
RPS8, DTWD1, FAM43A, GUCY1B1, POU6F1, RBFOX2, PHGDH, RORA, TCF12, XPC, ACO1, SUN1, ZNF436, SAP30L, PIGU, TXLNB, TMEM98, ZHX2, TCF21, ZNF334, ANGPT1, USP25, PGM5, GSTT1, MTSS2,
PTGER4, CYB5D2, SCAMP5, DPT, ZNF333, OLFML1, MAP3K12, DNALI1, VASH1, SREBF1, DOCK6, DTX3L, PXK, BMPER, IFITM3, EFHC1, RUNX1T1, SYNPO2, ZNF521, COL4A6, RIN2, RGS11, SAMD9L, GSTM3, SLC12A7,
TCF7L2, PLXDC2, DEMA1, ERAP2, LRMDA, TMEM200B, NEK11, NR1H3, ZMAT3, ADD3, CYBRD1, MBTD1, FBLIM1, D2HGDH, PCDH18, PLA2G6, ZNF853, ARRDC3, PNPLA7, IL1R1, MAML3, PCOLCE, LRRC17, SLC40A1, SOCS5,
HR, ABCA10, MRGPRF, PAPPA, CIBAR1, RASSF4, IDH1, PRG2, DRAM1, FILIP1L, PCDHB16, CRTC3, STON1, ZNF266, IRAG1, ACSS3, BDH2, RAB7B, C1orf115, ST6GAL1, RND3, ARHGAP42, DOCK4, CHN1, DPP4,
SNAI2, ADARB1, RTL6, SSBP2, AFAP1L2, LRRC32, PDGFRB, MYLK, MGP, KDSR, KCTD12, MKRN1, BOC, APBB3, DMGDH, FABP3, IGF1, PAQR8, DPY19L3, STAT3, MASP1, ACKR4, TOX, CLDN11, ZRSR2,
KIZ, IRF9, KLHL24, FGD4, NEDD4L, ZNF277, RTL5, SGIP1, GAS1, TENT5C, LRRN4CL, TSPYL2, EDNRA, KALRN, ACKR3, SYNGR1, ALDH1A3, ACD, WNT2B, PHF10, HEXA, SLC7A8, APOE, AZIN2, ZKSCAN1,
POLR1D, ARGLU1, APOBEC3C, ZRANB1, BNC2, WDR19, MGARP, SORL1, COL5A3, GAB2, PCSK5, OBSL1, ZNF358, OPTN, SASH1, FOXO1, PCDHGB7, RHBDF1, ZMYM2, SETBP1, COLEC10, SCD, DDB2, PXMP2, PFKFB2,
CLU, CLCA2, PRKCSH, MERTK, ADGRD1, CTSB, ZNF425, AASS, MIA3, CCDC159, KCTD18, IL15RA, BBC3, ANGPTL1, TIMP2, SLC51B, SC5D, SERPINF1, VPS11, SH3BGRL, CLIP4, ZNF512, WDR31, MACROH2A2, HCFC1R1,
ABCA8, ALPK2, TSC22D3, L3MBTL3, IGLL1, EIF4E3, SLC15A3, LFNG, RPL10A, ZNF624, TNFSF15, IFI16, S100A6, SMARCC2, TP53BP1, PLSCR4, PCMTD1, ABCA9, ITIH5, FDFT1, MAN1C1, TEAD2, TNFRSF19, RNF150, SYNGAP1,
N4BP2L1, FTH1, LRIG1, TULP2, SIX1, PDLIM2, ZFP36L1, APOBEC3G, ELP2, VWCE, GPNMB, RBPMS, KCNE4, KIFC2, NR4A1, ZNF585B, PTGDS, TNFAIP2, NADSYN1, APOL1, MMAB, RPL15, RAB29, TMEM176A, PKDCC,
THSD4, CTSO, SH3YL1, PIR, IRF2BPL, SEMA3B, PPP1R3C, ALDH2, POLI, SLC7A14, GIGYF1, YPEL2, HMGCS1, DPYSL4, C14orf93, MYOCD, MAML2, TSPOAP1, TNIP1, YPEL5, SPIRE2, SLC25A23, SELENOP, ST6GALNAC6, FXYD1,
HNRNPC, CDKL1, SPRY1, MTHFR, LHFPL2, EPB41, SEMA5A, VEZF1, TGFB3, APOL3, TLCD2, GJA3, STAT6, SEC14L5, PEDS1, FZD2, CCDC9B, IDNK, TNFAIP8, NCKAP5, RBM5, SETD5, LMOD1, TM7SF2, CYP4V2,
RPL7A, SLC12A6, INSIG1, EML1, MTARC1, CCDC149, JAZF1, BICC1, MIMS2, STARD4, MYH11, SIGIRR, PIANP, PRKG1, MIPEP, MOB3C, CCDC80, SAT2, TPT1, RBM43, ZNF154, CSRP2, STK4, NID2, SHISAL1,
EVC2, MAMDC2, MTSS1, EGR2, DNAJC18, TXNIP, HHAT, ANKRD33B, CTF1, LOXL4, FGL2, MAN1A1, KREMEN1, SLC7A2, ST8SIA1, EMILIN1, BFSP1, FADS2, MUSK, DGLUCY, SCN4B, ZDHHC4, COL8A1, EPB41L2, SBF2,
RASSF3, ST3GAL1, SNX1, USP49, RFTN2, EFEMP1, NATD1, CADPS, THRA, DSTN, RASSF2, TCP11L2, ARSD, EPHA5, PPL, PCIF1, FYCO1, SHANK1, MDK, TFPI, DNPEP, BTBD8, TMEM45A, JUP, FLCN,
ACSF2, VAMP1, NFE2L2, FAM13C, PIEZO2, LAMA4, PTPRQ, ROBO2, PCMTD2, TRAF1, GYPC, ZFP36L2, RDH10, FRY, VWA5A, STK11IP, ADGRL1, PRELP, COL18A1, USF3, DNM3, GPR153, ZNF655, SUGCT, MSX2,
IGDCC4, PTCH1, KSR1, EIF2D, RNF112, CPQ, CHRDL1, SIAE, JARID2, TBKBP1, ACP3, RGL2, FAM171B, KDM6B, PRXL2A, PKNOX2, LGALS3, PTGIS, ZNF785, PPFIBP2, NR2F2, PARVA, LRRC75B, GNS, TSC22D1,
SLC8B1, MTA3, CXCL12, AMT, CACFD1, ARMCX3, WBP1, RPL37, CD82, MBD5, DIPK1A, ACVR1, OFD1, ZNF397, GSDME, LRRC27, RCOR3, RHOBTB3, PARP14, OSBPL1A, CCDC102B, TNFRSF14, CCDC3, YPEL3, CFLAR,
SCN7A, RNASE4, STC2, SPON1, SCGB1D1, CHD3, TTC28, MATCAP1, CRISPLD2, IL6R, DENND2B, NBPF3, DSE, SIK2, MTUS1, RASL11A, PIK3IP1, SLITRK6, EIF3L, TPST1, ZKSCAN8, PLTP, PCNX2, PTCHD4, SOD3,
NEK6, NBR1, TRIM13, PAMR1, BCL6, ABI3BP, SOCS1, CRYAB, ANKRA2, PEAK1, SPATA13, LAPTM4A, SH3D19, CRTAP, SEC31A, AKR1C1, HDAC5, MXD4, HACD4, ARHGAP20, DCP1B, TRPC6, SQLE, SPIN3, LPAR6,
SHOX2, WBP2, DUSP10, CAMK2N1, C1QTNF7, TRIB2, BHMT2, DCAF5, COL6A2, KLHL38, OSR2, SLC1A2, TCEA3, SHFL, WWTR1, PBX1, CYRIA, LZTS2, FAM219B, EFS, IQCK, NR4A2, NTN1, RPL3, GOLGB1,
ALDH3B1, MCC, SNX30, ADAMTS1, FGFR1, KLF9, SLC25A29, DTX4, SERPING1, PLAG1, GAL3ST4, LRIG3, RAB3IL1, ARMC9, BIN1, SGCE, SOAT2, TGFBR1, RBL2, NLRP4, TBC1D22B, SLC2A12, PDLIM3, SGCD, CCDC102A,
CROT, TBCK, TBC1D2B, BTBD19, NPEPL1, QTMAN, NRBP2, ABAT, BCL2L11, WDR45, GNG7, MYL5, FYN, ENOX1, OLFML2A, PPARA, WSB1, ACAD11, RHOBTB1, HLA-E, GRIK4, SERPINA3, NTPCR, CCDC186, ZNF561,
CLEC3B, ANKDD1A, AKR1C3, XAF1, ACBD6, TWSG1, TEK, AQP3, TBC1D3D, MN1, AHRR, CDH13, ADAMTS15, TOR1AIP1, SHISA3, ZNF84, CACNG7, TARS3, TRAF3IP2, IGSF10, GTF2IRD2B, EPAS1, TMEM176B, EYA4, DPYSL3,
PTX3, SNCA, CUX1, ACBD4, CCDC170, ZNF395, ABCA1, CCNG2, DOCK1, SMIM29, NTF3, PCCA, CFB, C1QTNF6, CDON, SLC2A10, STOX2, ZBTB38, COLEC12, ASAH1, TMTC4, GASK1B, UBE2H, SWT1, IGBP1,
AMPH, WNT5A, RSRP1, TTLL11, ENTPD1, TNS2, ALS2CL, ERMAP, KANSL1, C12orf57, ARHGDIB, ROBO3, ICAM1, CHRNB3, SIK3, CYP26B1, ITGB8, ZNF514, ZNF621, IP6K2, ELF2, PRRX1, VAMP4, SEMA3D, PHETA2,
PGA5, FGFR4, ZNRF1, CTTNBP2, LGALSL, COA5, RB1CC1, KLHL5, PHF21A, WNT2, ANXA4, B3GALT2, MAP3K7CL, RPS14, CCDC125, TGFB2, PDE5A, LCNL1, SCG5, C2orf68, MTMR11, ADH1A, RPS4X, CRTAC1, BABAM2,
STAT5A, ELANE, PARP9, C11orf87, SHTN1, BMF, IGF1R, ZNF470, VSIR, OGT, HEPH, CD4, CYP27A1, ALDOC, LUC7L, HAAO, TANC1, GLUL, PRSS12, NPC1L1, PLK2, IL7, TBX4, KLF8, ALAD,
GPRC5B, MATN2, TNFRSF11B, ADAM33, MLLT6, TMEM217, ZNF568, FAXDC2, IFIH1, DVL3, TP53INP1, SVIL, CLK4, EEF1A1, AXIN2, HTR2B, TSLP, GJA1, ZNF367, EEF2, PDGFD, PLEKHO2, SNTB1, BRWD1, CDC42EP2,
GRK5, LNX1, FER1L6, IGFBP4, SREBF2, CASP1, PRRT2, ZNF224, TTC39C, DDR2, SLC29A3, CD83, GPR37, NINL, MAP3K8, TMEM80, SEC31B, PGA3, SELENBP1, RNASEH2A, NEK10, ZNF83, GSAP, ATXN7L1, IFT52,
BAHCC1, EXT1, ARPIN-AP3S2, TMEM65, CACNA1C, ZNF251, IL31RA, CELF2, PTN, ZFYVE21, EDNRB, S1PR3, RAB11FIP1, GSN, SLC6A6, KCTD16, TRAM1, ADA2, RPS11, CREBL2, RSPO3, LUZP2, H3C7, CSPP1, TMEM119,
TGIF2, LRRC2, TSHZ3, PNPLA3, LEPROT, ZFP90, EIF4B, SEMA6D, CDKN1C, ASAP3, ACSL3, BSCL2, APP, UST, SLC16A4, UAP1L1, VCAM1, ELOVL2, MMP2, NCAM2, GLI3, SMIM14, KIAA1614, IRS1, NFKBIZ,
REV3L, ZNF862, TLE4, APOL6, FMO3, PPM1M, SNX33, PDK2, EGR3, ABCC4, RPL29, ROM1, GBP2, PSD3, PLB1, PLEKHA4, SPATA18, CALHM2, NRCAM, PIGV, ING4, AOC3, SYNE3, LHFPL6, UBA7,
ZNF555, FBLN1, UFC1, VSTM4, ACOX2, DHRS12, ALDH6A1, MARCHF9, SMAD1, FRS2, PPIC, ALPL, NICN1, MTCL1, BMP5, COL4A5, S1PR2, NID1, SQOR, EBF4, CCL2, SVEP1, C3orf18, GDF10, TNFRSF1B,
ARRB1, ARHGEF6, WDR48, CLCN6, CYP1B1, QPRT, RNMT, KCND2, GSTM5, MEF2A, TBXAS1, SMIM19, EHD3, SOD2, VGLL3, FCGRT, TRIL, SRGAP2, TRIM5, LUM, THBS3, FES, SSPN, LONP1, ZNF662,
CAPN3, PLAT, GPR162, BNIP3L, EIF4A2, SLC38A4, PRX, PDGFRA, MFF, DRC8, ZSCAN30, CD9, DUSP22, KLHDC2, SLC25A27, VASH2, RAB5B, A2M, GNL1, ZNF558, TFDP2, RYK, CFH, UBXN1, BTN3A1,
RAB13, PLPP1, NXPH3, DYRK1B, ELOF1, MANSC1, PDCD4, NFATC1, CLHC1, ZMYM5, IQGAP2, RRAGB, NLRP1, CBLN3, RCAN2, DOK6, EIF3F, NIPAL2, CCN3, WIPI1, CTSF, FAM20A, PLPP3, ADAMTS12, PLEKHA6,
COL5A2, PTPRM, LAMB1, SCN2B, ECHDC2, MID1IP1, BRINP3, WASHC2C, SULF2, CDS2, ANG, TGFBR3, PLN, USP44, RPL22, MNT, LSAMP, NHSL2, CEP126, LURAP1L, EHBP1, ZBED3, ZNF25, CCN4, STK16,
CLIP3, SECTM1, MVD, TTLL3, JMY, CCNL2, RSPO2, CTDSP2, CREB5, PDZRN3, PODN, TWIST2, HS1BP3, MARCHF8, ADM, ZNF106, CARD16, SSH3, MFAP2, NPEPPS, FMOD, KCTD7, DAAM2, PBX2, BBS2,
TP53I11, TTC8, ZFAND5, PARP6, ADAMTS10, SMARCD3, USP53, SHH, SATB1, RABGAP1, KIT, BDKRB2, ZNF493, CDH11, CYS1, LTBP4, SMPDL3A, CASP12, TRPA1, CPZ, ARHGAP28, RGCC, RPL13A, PLA2R1, MTURN,
GSTM2, NFATC4, PDGFC, FAM8A1, TRANK1, ORAI3, C1RL, BOD1, LIF, CREBRF, TMEM35A, THRB, JAG1, ATF4, SLC9A9, SGK1, PHC1, FTL, CTSC, FAM110A, ARID5B, C20orf96, ARAP3, CADM1, YY1,
ZNF471, TSNARE1, FOXN3, SH3PXD2B, PTPRU, PLEKHA5, LDAF1, ZNF585A, SAMD12, CAVIN2, KANSL1L, EXOC4, ADAMTS7, ARHGAP6, TBC1D19, RHOJ, AK5, ZBED6, ZNF248, ADGRA2, RASL12, HMGCR, PLPP2, SCPEP1, ADHFE1,
BEX4, SLIT2, PRRT1, WARS1, NPIPA2, MINDY1, PCDHGB1, SYTL2, LRRN3, LIMD2, KLF4, SFTPA2, SLFN5, LDB2, SLC8A1, MYO1B, DNM1, DEPP1, PLCD4, OLFML3, SLC35E2B, CH25H, CYGB, FOXF2, RNF38,
RPL12, NPTX1, IL18R1, DTX3, DDR1, CACNB3, ZBTB4, HIVEP1, CIRBP, DCN, ROBO1, AMPD3, STOM, ZNF608, LPAR1, RERG, ERG28, SMAD3, EEF1G, PDE4DIP, CTSK, SALL2, DDIT3, GPR161, GPX4,
RAPGEF3, ZNF836, PTPN21, IL16, ZBTB44, GDF5, DAAM1, SRPX, BAZ2B, C3, TMEM35B, BMP2, DNMT3A, RIPOR3, ZNF532, CCN5, KCTD15, DOCK11, MRNIP, SEPSECS, CHURC1, PRDM6, NDRG4, TREM2, FOXO4,
STAT2, TLR3, FIBIN, CDKN2B, H6PD, DAB2IP, JCAD, INKA2, CXCL10, MID2, DDX17, ENDOV, SIX5, MAPK10, FLRT3, IMPG1, SPON2, ZNF577, SGSM2, F2R, OSER1, SPATA6, TSPAN9, MYCBP2, TAMALIN,
PLXNC1, CC2D2A, GPR137B, GLT8D2, LMCD1, CDK5RAP3, GNPDA1, KAT6B, PGBD5, NDRG1, VAT1L, ADAMTS8, TP53, HECA, CDHR3, RPL31, NFKB1, RIPOR2, MFAP4, LPCAT3, PJA1, DENND2A, GRAMD4, APCDD1, CPM,
ADCY8, CSDC2, PELI2, CYP51A1, MDM2, ZNF740, MANBA, RNF157, ABTB1, ZEB2, GALNT18, TMSB4X, NUPR1, GPCPD1, RNASEL, ISOC1, GLDN, PSMB10, EDA2R, THNSL2, DLL1, SIPA1L2, PGAP1, RNF207, ALDH1A1,
DES, PRKCI, MAP4K3, INSR, SLC38A6, PLAAT4, ZNF517, ZNF606, TEAD3, RAB30, IL6ST, CCNG1, CCL11, SETDB2, SSTR3, ADAMTS14, ATP6V1G2, BTG2, CEBPD, COLEC11, LMBRD1, GPR68, XG, MXRA5, PCDHGB2,
F2RL2, MAST4, SNED1, GABARAP, WDR13, EEPD1, BACH2, HPSE2, ADGRG6, PLEKHG2, AKR1C2, SHC3, LNP1, DMD, C4A, PPP1R3B, ZNF33A, ADORA1, GABARAPL1, SLC7A7, ANGPTL2, HMGCLL1, ARHGEF3, SLC43A1, MOXD1,
LMBR1, CUL7, HYDIN, PRR5, TRIM56, ACCS, PRUNE2, NPC2, TRIM22, RPS6KA3, SMARCD2, KCNJ2, PNKD, CARMIL1, CD109, C1R, DCHS1, RHOQ, RPL9, PNPLA4, IRF2, FBXO32, PGPEP1, ZNF362, LPIN1,
ABCA6, LIN7A, KCNK2, BMP4, FGF7, MSMO1, CTDSPL, VAT1, FOXE1, LZTFL1, USP18, COL14A1, DENND11, CALCOCO1, TCAF1, FBXL20, ARHGEF25, TNFRSF21, SAMD5, SPATA20, NYNRIN, MAMLD1, JAM2, PHYHD1, LACC1,
IDI1, DENND2D, NUDT16, ADH5, MITF, PLSCR1, ZNF396, IRS2, PTK7, ARL6IP5, ALDH3A2, ZNF383, LITAF, SNX9, CHKB, CLDN1, ACVRL1, PLPP5, SOS1, CASS4, PDGFRL, PLEKHH2, ZNF160, PKIG, MED28,
HBP1, FMO4, MLC1, HECW1, ETNK2, COL15A1, ANKRD10, SEPTIN6, RPS6KA2, LRRK2, FAM117B, ITM2B, KDM5B, RFX7, HNMT, GFRA1, SLC25A36, CERS4, RARG, NR2F1, CHD6, C1S, NTN4, MFSD6, DACT1,
COL6A1, KMT2E, BBS9, PRPH2, SQSTM1, SVBP, ZEB1, SYT7, HEBP1, FRMD4A, ZFC3H1, ATG14, ERAP1, PGGHG, CYB5A, GATA4, ZSCAN2, MCCC1, CD302, PCDHGA7, FBLN5, ABCA5, TBC1D17, PBXIP1, OSBPL7,
RARRES2, NOP53, AMER1, EVC, TIGAR, GALNT5, TOP1MT, PRICKLE1, MEIS1, NCOA1, GOLGA6L4, PNRC1, MXI1, ADAMTS5, IFT27, C14orf132, BMERB1, DCAF8, ARAP1, SOX4, SFMBT2, RGN, ISCU, DSEL, TMOD1,
DNAH1, ZSCAN26, SESN1, ARHGAP9, ABHD4, RNF130, ZCCHC24, COL3A1, ESPNL, ZFP14, ITM2C, GRIN2A, MMUT, RNF103-CHMP3, TPCN1, BTN3A3, TACR3
